Organism: Homo sapiens
Source: Enrichr library SysMyo Muscle Gene Sets
Set type: genes differentially expressed in disease samples or models against controls
Resource: http://sys-myo.rhcloud.com/

Up-regulated or higher (178):
HNRNPU, TGFBR3, CHRDL1, KIF21A, RBMX, ZFAS1, C1orf162, SLC35B3, PJVK, ZNF83, TRIM52, LAMA2, C2CD5, ZC3H11A, WASHC4, LUC7L3, XAF1, BTAF1, CENATAC, ANKRD13A, KLHL2, ABCA6, ADAMTS5, GATAD1, FAM13B,
MMD, PNISR, OSBPL8, EPB41L4A-AS1, NSUN6, PAN3, PABPN1, ZNF692, MTERF2, NACA, PKD2, COL4A4, SRSF11, RP11-67L2.2, XPO4, ZNF211, USP40, DDX17, EGF, RP11-448G15.3, GABPB1-AS1, SRSF5, TUBE1, COL5A2, MAMDC2,
LIMA1, GABPB2, FAM13A-AS1, NEK1, CLK1, WDR11, RP11-529E10.6, BAZ2B, RBM39, ANKRD10, EFHC1, PPIP5K2, PAAF1, FCHO2, NSUN5P2, PAN2, MYSM1, ZNF251, MAN1A1, ARHGAP21, MFAP5, REV3L, BBS4, SLC30A7, ZNF767P,
AMT, PPP1R3E, USP54, SESTD1, ABCA8, MEG8, COL4A3, LRRC8B, KRABD4, MALAT1, ZNF266, XIST, RP11-166D19.1, TTC14, ADD3, RP11-147I3.1, IFRD1, C3, MEG3, HSPBAP1, RP11-488L18.10, ZSCAN30, ABHD3, SNHG1, ADH1B,
SHANK3, GAS2, ADGRD1, GCNA, SAT1, SH3BP5-AS1, METTL3, ZNF493, SNHG8, BEST3, TAF1D, SEPTIN7P2, FMNL2, MYH7B, APOC1P1, TARBP1, AP000769.1, TCIRG1, LEAP2, RP11-553L6.5, CSAD, MIR29B2CHG, RSRP1, LRRK2, PPWD1,
KATNBL1, RCC2, RP11-499P20.2, SIRAL2, RP11-156E6.1, RBM6, BEX2, PTAR1, GAS5, RP11-1114A5.4, IQGAP1, GSAP, CCNL2, KHDC4, LRRC66, CRYGS, AADAT, RASA2, ITIH4, ACKR3, GCA, NXF1, COL15A1, DENND2C, PDGFRA,
CENPC, NEAT1, FNBP4, CEP192, OGT, VEGFD, NUDT5, GLA, PLAGL1, CTD-3051D23.4, SMG1, TMEM260, GOLGA8A, WSB1, ABCC5, UNC13B, LUC7L, SNX1, FNDC1, TRMT13, RIMKLB, AC083843.1, FTX, DDX5, DMTF1,
SLC6A1, AL035610.1, SLC25A36

Set: MGS655 Human skel muscle age50y or more POLG1 mut v healthy GSE18715
Study: GSE18715
